Organism: Homo sapiens
Source: CM4AI KOLF21J CRISPRi Gene Perturbation Atlas, Harmonizome

Up-regulated genes (331):
AAR2, ABHD15, ABI3, ABRA, ACOX2, ADAMTS18, ADGRE5, ADGRF3, ALLC, ALOX12, ALX1, AMBP, ANAPC15, ANKRD17, ANO3, ANXA9, APOBEC3G, APOM, ARHGAP8, ARHGDIG, ARHGEF25, ARL5B, ARRDC2, ASNS, ATP1B2,
BCAS1, BEST2, BHLHE40, BIN2, BOLL, BST1, BTK, BTN3A3, BTNL8, C11orf86, C12orf42, C1orf105, C1orf141, C1orf198, C1orf54, C1QTNF9B, C2orf72, C3, C3AR1, C7orf57, CADPS2, CAGE1, CALHM2, CBX4, CCDC62,
CCDC83, CCDC91, CD164L2, CD4, CD96, CDCP1, CDHR2, CDK12, CEBPA, CEP19, CFAP119, CFAP53, CFAP54, CFAP73, CFAP74, CFAP77, CHD2, CHDH, CHST1, CIMIP5, CMIP, CNEP1R1, CNTN3, CORIN, COX6B2,
CPZ, CRB1, CRNKL1, CRTAC1, CRYZL2P-SEC16B, CSNK2A2, CSRNP1, CSTL1, CTAGE4, CUBN, CYP27B1, CYP2A13, CYP2J2, CYP3A7, DAND5, DAZAP2, DDOST, DENND6A, DERL3, DISP2, DLK1, DNASE1L3, ECE2, EFEMP2, EIF3CL,
ELL3, EMD, EMILIN1, FAM171A1, FAM177B, FAM229A, FAM53C, FBXL22, FBXO21, FBXO8, FCGR2A, FER1L6, FGF22, FLRT3, FOLR1, FZD4, FZD8, G0S2, GABRA2, GALNTL6, GCKR, GFI1, GHSR, GJC3, GLUD2,
GNRH1, GOLGA6L7, GPR146, GRAMD2A, H1-1, HAMP, HARS1, HBEGF, HEATR5A, HLA-DMB, HLF, HPD, HSD17B8, HSPA8, HTR1B, IER5L, IFFO1, IFNK, IGSF23, IL32, ILF3, IMPG1, INHA, ISCA1, ISM2,
ITK, KCNE2, KCNG2, KCNH4, KCNH6, KCNIP3, KCNK15, KDM1A, KISS1R, KLHDC8A, KLHL31, KRT222, KRT3, KRTAP5-11, LAMC1, LBP, LOC124902436, LRRC26, LRRC3, LRRN3, MAB21L1, MAP3K8, MB, MEI1, MEP1B,
MFAP4, MFHAS1, MINAR1, MLN, MPZL2, MRPS17, MS4A12, MYOZ2, NBPF8, NCAN, NCCRP1, NDST4, NELL1, NEURL3, NGEF, NINL, NKPD1, NLRC4, NOTCH4, NOXO1, NPIPA7, NRROS, NSUN3, NTRK1, NUAK2,
OAS3, OAZ3, OLFM3, OOSP3, OPN1SW, OR2A7, OR6J1, OTOA, OVGP1, OXER1, P2RY2, PARVG, PATE3, PAX5, PCDHB9, PCDHGA7, PCDHGB3, PDE9A, PF4, PFKFB1, PGBDF, PGM5, PI15, PITX3, PLA2G2A,
PLCB3, PODNL1, POLR2A, POTEI, POU3F4, PPFIBP2, PPM1H, PROC, PRR20G, PRSS22, PRSS55, PSME3, PTH2, PYDC1, QRFPR, RAB3IL1, RAI2, RDH5, REEP1, RERGL, RGPD3, RGS19, RIBC1, RNASEH2A, RNF114,
RP9, RPL26, RPL3L, RSPH10B2, RSPH9, RSPO3, SAPCD1, SBF1, SEMA3G, SEPTIN4, SERPINE1, SERTAD4, SERTM1, SETMAR, SFRP5, SFXN4, SH3TC2, SIGLEC15, SLC16A6, SLC22A16, SLC22A9, SLC25A34, SLC37A2, SLC39A6, SLC49A3,
SLC4A10, SLC5A2, SMARCA1, SNAI2, SP100, SP140L, SPAG8, SPEF2, SPINT4, SPMIP10, STAC3, STAT4, STX11, SYCP1, SYNCRIP, TAF5, TAGLN3, TBPL2, TBX6, TEX48, TLR1, TMEM125, TMEM213, TMEM61, TMPPE,
TMPRSS3, TNFRSF1B, TRAPPC2, TRIM29, TTC16, TTLL2, TTPA, TUBA1A, TWIST2, TXK, TYMP, UBXN10, UPB1, UPK3B, USP39, WASHC1, XIRP2, XPNPEP2, YY2, ZBTB21, ZBTB7B, ZFP37, ZNF132, ZNF222, ZNF562,
ZNF608, ZNF70, ZNF783, ZNF792, ZNF853, ZNF891

Silenced gene: ZDHHC3
